# Top 25 Genes Enriched In Astrocytes Vs Oligodendrocytes, Neurons Or Microglia PMID24316888

Organism: Mus musculus
Source: Enrichr library HDSigDB Mouse 2021
Set type: gene signatures collected for Huntington's disease research
Resource: https://www.hdinhd.org/

Genes (24):
Nrcam, Slc1a3, Slc6a1, Abcb4, Tmem47, Phyhd1, Gpm6a, Gpr37l1, Tspan7, Ptprz1, Apoe, Ahcyl1, Tlr3, Ckb, Cpne2, Fcgrt, Axl, Adcyap1r1, Il18, C4b, Cables1, Tmem100, Etv5, Clu

Study: PMID:24316888
